Mouse heart 25 weeks vs 100 weeks GSE41018 aging:401
Mus musculus, Enrichr library Aging Perturbations from GEO

Study: GSE41018
Set type: genes differentially expressed between older and younger samples
Resource: http://www.ncbi.nlm.nih.gov/geo/

Up-regulated or higher (312):
Ehd4, Eif4ebp1, Atp5pf, Vsig4, Lyz2, Optn, Acadm, Rpl3, Mid1ip1, Tspan3, Per2, Hint1, Tmed4, Timp3, Prdx3, Serping1, Pkig, Dtnbp1, Ccn2, Yipf7, S100a1, Gja1, Etfa, Serinc1, Rpl24,
Grina, Herpud1, Sgk1, Tnfaip8, Rps7, Emp1, Pttg1ip, Tmbim4, Cd63, Krtcap2, Slc8a1, Cd59a, Rnaset2b, Mrpl30, Myh7, Ppp2r1a, H2-T23, Socs2, Man2b1, Serpinf1, Pcgf5, Cd74, Cetn3, Uqcrc2, Ap1ar,
Morf4l1, Itm2b, Atp6v1d, Fcer1g, Psmb10, Igf2, Ifi27l2a, Isca1, Ier3, Igtp, Chpt1, Gapdh, Bzw2, Ndufv1, Adss1, S100a9, Cyc1, Olfml2b, Tgfbi, Rab12, Rps4x, S100a8, Ca14, Atp6v1e1, Slc6a6,
Idh2, Uqcr10, Akr1a1, Ptgds, Gm6548, Gabarap, Sacm1l, Vdac3, Lyz1, C4b, Lamp2, Pim3, Aldoa, B2m, Cox5a, Eif3f, Gata6, Hsd17b7, Ssr3, Wfdc17, Cox7c, Ly6a, Ccl9, Hspb7, Mrpl9,
Psma5, Gbp2, Gas6, F2r, Myl3, Ccl8, Rpl12, Ednra, Slc6a8, Rbm3, Bag3, Mgp, Gsta3, Tubb4b, Arf1, Dcn, Grn, Arrdc4, Rps20, Iscu, Bhlhe40, Gns, Mov10l1, H4c8, Vcam1,
Dazap2, Agtr1a, Rps12, Atp1b3, Trf, Pdlim1, Uqcrh, Tgfbr2, Myzap, Rpl10, Ifi27, F13a1, Ppp1ca, Rplp1, Cd81, Clip4, Ccnd1, Ifitm3, Ckmt2, Dbp, Tcap, Rps24, Septin2, Irgm2, Nipsnap2,
Ldha, Bdh1, Rragc, Igfbp5, Tubb5, Lgmn, Ly6c1, Aebp1, Hspb6, Snrpn, H2-Ab1, Msantd4, Cfd, Rpl38, Nppa, Atp1b1, Atp5f1c, Fcna, Mrc1, Prdx4, Gpx1, Ppp2ca, Cd274, Tmed10, S100a6,
Mgrn1, Parl, Chchd10, Mrps23, Cst3, C2, Cox17, Vwf, Mrpl33, Anxa2, Echs1, Cyp2e1, Acss1, Mif, Timp2, Adk, Prxl2b, Cox7a2l, C1qb, Prelp, Ivns1abp, Slc25a3, Ppm1a, Hdc, Ckb,
Dusp1, Psmd4, Tmem242, Mt1, Egr1, Ift81, Laptm5, Parp14, Ppp1r2, Ggnbp2, Acly, Rabggtb, Irx3, Osmr, Hibadh, Zfyve21, Ccnd2, Ahnak, Spcs1, Fxyd6, Oat, Grsf1, C1qc, Nfyc, Ugp2,
Psmb4, Lypla2, Cul3, Des, Rarres2, Apod, Alox5ap, Hspa9, Cd164, Acer2, Nppb, Asb8, Ifitm2, Eef2, Cox6b1, Vegfb, Fth1, Pigp, Rpl9, Litaf, Ndfip1, Cp, Ankrd1, Rps2, Ctnna1,
Zfp46, Gatd3a, Sumo2, Cxcl13, Ppp1r3c, Pdpn, Depp1, Rpl27, Npm1, Cds1, Wbp2, Pla2g12a, Skap2, Serpina3n, Jtb, Bgn, C3, Use1, Coxfa4, Atp5mf, Myl2, Cdv3, Gbp3, Prkacb, Popdc2,
Tmem256, Gstm2, Fads1, Slc25a5, Mcl1, Klhdc2, Tfrc, Drap1, Atp5pb, Esrrb, Ndufv2, Atp5if1, Ephx1, Alas1, Timm17a, Lamp1, Rps13, Tgm2, Lgals3, Acot13, Sult1a1, Cygb, Fhl1, Pdlim5, Eif4a1,
H2-Eb1, Cish, Rpl41, P4hb, Rps17, Ndufs7, Hsd17b8, Tmod4, Vim, Lgals3bp, Csprs, Tnnc1

Down-regulated or lower (288):
Ogdh, Sspn, Ech1, Nrp1, Mrps21, Cox6c, Eef1g, Cox7a1, Pln, Uaca, Fam78a, Ndufa9, Acot7, Nme2, Eif4a2, Plin5, Dlst, Ndufb3, Atp5mc3, Mrpl23, Josd2, Atp5f1b, Retsat, Cav1, Eef1a2,
Reep5, Casq2, Atp5f1d, Pdk4, Lpl, Ypel3, Spop, Dynll1, Cs, Ndufb2, H2ac12, Slc20a2, Ndufa3, Mybpc3, Rpl5, Wbp1l, Atp1a2, Taldo1, Rps25, Apeh, Aldh4a1, Ipo13, Tapt1, Idh3a, Col15a1,
Rilpl1, Ak3, Myom1, Idh3g, Myl1, Ndufc1, Dnajb2, Ces1d, Ankrd23, Satb1, Lynx1, Mdh2, Abhd11, Vdac1, Hp1bp3, Ccl25, Rps27, Lck, Prdx5, Actn2, Fndc5, Angptl4, Rbx1, Fitm2, Acta2,
Cd3d, Tmem259, Tomm7, Mapk14, Csrp3, Chordc1, Oxct1, Coq9, Sdhb, Dennd2b, Myoz2, Ndufa7, Mrps16, Stard10, Acta1, Col4a2, Rpl36al, Ndufb10, Hhatl, Cisd1, Dcakd, Myl4, Thy1, Pgm2, Cpt2,
Grcc10, H2ac10, Acaa2, Mrpl12, Slc40a1, Trim72, Myh6, Lamtor4, Ucp1, Fastk, Ubb, Uqcr11, Sln, Sptb, Higd2a, Cdca7, Prpf19, Lims2, Aqp1, Bcl6, Coa3, Palld, Mrpl54, Fyco1, Plin4,
Alkbh7, Trim54, Ndufa8, Cox8a, Sod1, Hypk, Tmem160, Ttn, Atp5mc1, Snrpd3, Eno3, Dbi, Oma1, Cd8b1, Lmtk2, Arl6ip1, Stip1, Inppl1, Acot1, Itgb1bp2, Fkbp4, Fblim1, Pfkm, Park7, Uqcrc1,
Tango2, Chchd1, Hba-a1, Crat, Snrpd2, Rnu6, Ubl5, Acadvl, Eci1, Etfb, Miga2, Ube2b, Ndufs8, Nomo1, Fam98a, Myl7, Crip2, Lman2l, Ephx2, Hspb1, Sparc, Acaa1a, Bola3, Eci2, Ndufa2,
Nfil3, Fh1, Alas2, Mb, Ak1, Got2, Hbb-bt, Tmem82, Il11ra1, Rps26, Actc1, Nrep, Ets1, Lgals1, Map2k3, Mlycd, Bckdha, Ckm, Vcp, Kcnk3, Elob, Ubb-ps, Serf2, Rcan2, H2ac7,
Ndrg2, Mrpl37, Sun2, Mapkapk2, Ubap2, Fars2, Ppargc1b, BC002163, Ndufa12, Tufm, Hsph1, Rpl23, Rpl28, H2ac22, Rrad, Cenpa, Ahsa1, Hrc, Txnip, Grb10, Edf1, HIST1H2AP, Psmb5, H2ac20, Hadhb,
Smim11, Tmem147, Pkm, Unc45b, Trp53inp2, Cox6a2, Cidea, Col4a1, Hspb8, Fermt2, Chkb, Ndufv3, Ndufa1, Cox5b, Pop5, Cpt1b, Vldlr, Mcee, Atp5mc2, Rps10, Aplp2, Akr7a5, Hsp90ab1, Mien1, Mybphl,
Ubc, Acads, Uqcc2, Ndufs6, Bloc1s1, Anxa6, Suclg1, Dgat2, Fmc1, Bcl11b, Plpp3, Tesc, Tmem109, Pnpla2, Decr1, Aldh2, Mtres1, Whrn, Cox4i1, Nisch, Adam19, Hspd1, Mrpl42, Pgam2, Twf2,
Rangrf, Cox8b, Tnni3, Ndufa13, Cdkn1c, Prnp, Perm1, Ndufaf1, Tbc1d10c, Cryab, Entpd4, Rpl3l, H2ac15
